CRCGN011_HEPG2_24H:M22
Homo sapiens, Harmonizome dataset Carcinogenome Chemical Perturbation Carcinogenicity Signatures

sodium (e)-2-[4-(dimethylamino)phenyl]diazenesulfonate 2.71 um perturbation at 24 h in HEPG2 (Carcinogenome)

Set type: small molecule perturbation
Association: gene-small molecule perturbation associations by differential expression of gene following small molecule perturbation
Measurement: gene expression by L1000 assay

Increased expression (34):
NOTCH1, CXCL2, SQOR, RPL39L, CIAO3, UBQLN2, VAV3, NUP133, CCL2, EPHB2, KDM5A, COL11A1, GPATCH8, WDTC1, ADGRE5, PSMB8, KDM5D, COQ8A, SOCS2, WASF3, DRAM1, CDPF1, SORBS3, ERC1, MAPK1IP1L,
EIF1AY, LY6G6F-LY6G6D, COA3, TAOK1, TMSB4X, POLR2K, ZBED1, HSPA1A, CYCS

Decreased expression (32):
- LDHD (lactate dehydrogenase D)
- CCDC86 (coiled-coil domain containing 86)
- CDC20 (cell division cycle 20)
- ITFG1 (integrin alpha FG-GAP repeat containing 1)
- ST6GALNAC2 (ST6 N-acetylgalactosaminide alpha-2,6-sialyltransferase 2)
- SLC35F2 (solute carrier family 35 member F2)
- OXA1L (OXA1L mitochondrial inner membrane insertase)
- ERC2 (ELKS/RAB6-interacting/CAST family member 2)
- HMGCS1 (3-hydroxy-3-methylglutaryl-CoA synthase 1)
- DHRS7 (dehydrogenase/reductase 7)
- BCAP29 (B cell receptor associated protein 29)
- MTA1 (metastasis associated 1)
- RNF167 (ring finger protein 167)
- PGM1 (phosphoglucomutase 1)
- DCK (deoxycytidine kinase)
- CCNB2 (cyclin B2)
- SNX11 (sorting nexin 11)
- SCAND1 (SCAN domain containing 1)
- PLSCR4 (phospholipid scramblase 4)
- NRIP1 (nuclear receptor interacting protein 1)
- RGS4 (regulator of G protein signaling 4)
- PCK2 (phosphoenolpyruvate carboxykinase 2, mitochondrial)
- SYPL1 (synaptophysin like 1)
- RET (ret proto-oncogene)
- HLA-DMA (major histocompatibility complex, class II, DM alpha)
- TFF1 (trefoil factor 1)
- EDNRB (endothelin receptor type B)
- RAPGEF4 (Rap guanine nucleotide exchange factor 4)
- ATXN7L1 (ataxin 7 like 1)
- FOXE1 (forkhead box E1)
- COG5 (component of oligomeric golgi complex 5)
- NTS (neurotensin)
